Gene list: BRD-K79090631_CGP-60474_SKBR3_24_h_3.33_um
Species: Homo sapiens
Database: Harmonizome dataset LINCS L1000 CMAP Signatures of Differentially Expressed Genes for Small Molecules
Set type: small molecule perturbation
Association: gene-small molecule associations by differential expression of gene following small molecule perturbation
Measurement: gene expression by L1000 assay

Increased expression (187):
1060P11.3, ABCA1, ACOT13, ADD3, ADGRE5, ALDH1A3, ALDH5A1, ANPEP, ANXA1, ASAP2, ASMTL, ATF3, ATG12, ATP2C1, BID, BMP2, BNIP3L, BPGM, BPHL, CA12, CAP2, CAPG, CBR3, CCL20, CCL4,
CCL5, CCN2, CD3D, CELF2, CEP350, CEP70, CFD, CHI3L1, CKB, CLC, CLIC3, COL1A2, COL3A1, COL4A5, CRYAB, CST7, CTSG, CXCL8, DEPTOR, DMD, DSP, DUSP2, ECHDC2, EGR1, ELANE,
EMP3, ENC1, ERBB4, F2RL1, FAM107A, FAM8A1, FCER1G, FHL1, FLRT2, FNDC3B, FOS, FOXC1, FOXD1, FST, GATM, GBE1, GNAI1, GOLGA8H, GOLIM4, GPX1, GPX3, GSTM2, H4C3, HACD1, HAS1,
HCLS1, HEXIM1, HMGN4, ID4, IFI27, IFITM1, IFITM2, IFITM3, IFRD2, IGFBP3, IGFBP7, IL2RG, IQCK, IRS1, ITM2A, JUN, KCTD12, KLF9, LAMC2, LAMP3, LCN2, LRRC17, LTBP1, MAN2A1, MAOA,
MAP4K4, MARCHF6, MATN2, MBD4, MEF2C, MFAP3L, MFAP5, MGP, MICB, MPO, MS4A3, MT1E, MT1F, MT1M, MXI1, MXRA5, MXRA7, NFAT5, NIBAN1, NME4, NPRL2, NQO2, NR4A2, ORM1, PAK1,
PAM, PDLIM5, PDZK1IP1, PERP, PIK3R1, PITPNC1, PLAT, PLBD1, PLOD2, POSTN, PRR7, PTER, PTGS1, PVALB, RARRES1, RBP1, RBP4, RCBTB2, ROBO1, RPL31, SATB2, SCRG1, SERPINB1, SERPINF1, SLC25A14,
SLC26A2, SLC35A3, SLC39A4, SLC39A8, SMARCA1, SMC1A, SMYD3, SORBS2, SRC, SRPRA, SRSF7, STC1, STK26, STXBP2, TF, TFPI2, TGFA, THBS4, TIMP3, TLE2, TNFAIP3, TNNC1, TNNT1, TRA2A, TRBC1,
TSPAN1, TTC3, TXNDC9, TXNIP, TYROBP, UBR2, USP1, VWA5A, WWTR1, ZIC1, ZNF91, ZSCAN31

Decreased expression (196):
ACTB, AHNAK, AKR1B10, ALCAM, ALDH1A1, APEX1, ARL4C, ASNS, ATMIN, ATP1B1, B4GALT5, BASP1, BCAM, BCL6, BMP7, BTBD3, CA2, CALM1, CANT1, CASC3, CCT3, CD24, CDC20, CDC25B, CDC42EP3,
CDK1, CEACAM5, CEACAM6, CEBPB, CEP15, CHGB, CKS1B, CLMN, CLTA, CLU, CSE1L, CSRP1, CSTF1, CX3CR1, DCK, DDX3X, DHCR24, DLK1, DNAJA3, DNAJB1, DNAJC12, DPM1, DPYSL2, EDNRB, EFNA1,
EIF2S2, EIF4A1, EIF4A3, ELOVL1, ETS2, EXT1, FASN, FGFR2, FOXJ3, G3BP1, GARRE1, GCH1, GDI2, GSDMB, HMG20B, HSD17B2, HSP90AA1, HSP90AB1, HSPA1A, HSPA8, HSPB1, HSPD1, HSPH1, IGL, ILF2,
INHBB, IVNS1ABP, JCHAIN, JPT2, KDELR2, KLF4, KLK11, KMO, KPNA2, KRT14, KRT15, KRT23, KRT7, LBR, LIMCH1, LPCAT1, MAGEA3, MAGEA6, MAGED2, MALT1, MARCKS, MED24, MELK, MFHAS1, MMP11,
MRPS30, MSL1, MSMB, MUC5B, MYH10, NEFL, NET1, NFKBIA, NKX3-1, NMU, NOP56, NOTCH2, NPEPL1, NPY, NPY1R, NUCKS1, NUP62, OPN3, P3H2, PACSIN2, PBX1, PCNA, PDCD6, PFDN4, PLEKHM1,
PNP, PON2, PPA1, PRSS2, PRUNE2, PSAP, PSMA7, PSMD3, PSMG1, RAB11FIP1, RAB22A, RAE1, RBM47, RET, RIN2, RPL22, RPL27A, RPS11, RRM2, SCAND1, SCD, SDHC, SEC23B, SEPTIN9, SFTPA2,
SFTPB, SHC1, SLC16A3, SLC2A1, SLC5A6, SLC7A1, SMARCE1, SMC4, SMCO4, SOX2, SOX9, SPINK1, SPINT2, SPP1, SRSF5, SRSF6, STAU1, STIP1, STX16, STXBP1, TAF15, TARS1, TBL1XR1, TENT4A, TFAP2C,
TFF3, TIMM9, TM9SF3, TOP2A, TSPAN13, TSPAN8, TXLNA, TXNRD1, TYMS, UBE2C, UBE2I, UBE3C, VAPB, VCAM1, VTCN1, WIPF2, WSB1, XBP1, YWHAB, YWHAE, ZNF217
